Organism: Homo sapiens
Source: Harmonizome dataset CMAP Signatures of Differentially Expressed Genes for Small Molecules
Set type: small molecule perturbation
Association: gene-small molecule associations by differential expression of gene following small molecule perturbation
Measurement: gene expression by microarray

Increased expression (100):
- E2F4 (E2F transcription factor 4)
- CDK12 (cyclin dependent kinase 12)
- NUPR1 (nuclear protein 1, transcriptional regulator)
- MYL4 (myosin light chain 4)
- RNASEL (ribonuclease L)
- CAV2 (caveolin 2)
- FAM110B (family with sequence similarity 110 member B)
- C14orf93 (chromosome 14 open reading frame 93)
- HSPA12A (heat shock protein family A (Hsp70) member 12A)
- ITGB5 (integrin subunit beta 5)
- CD4 (CD4 molecule)
- IBSP (integrin binding sialoprotein)
- TRAK1 (trafficking kinesin protein 1)
- JAG1 (jagged canonical Notch ligand 1)
- SPACA9 (sperm acrosome associated 9)
- AQP3 (aquaporin 3 (Gill blood group))
- BHLHE40 (basic helix-loop-helix family member e40)
- HEG1 (heart development protein with EGF like domains 1)
- KCNE4 (potassium voltage-gated channel subfamily E regulatory subunit 4)
- WSCD1 (WSC domain sialate O sulfotransferase 1)
- GDPD5 (glycerophosphodiester phosphodiesterase domain containing 5)
- PDE10A (phosphodiesterase 10A)
- BCL2 (BCL2 apoptosis regulator)
- FBXO41 (F-box protein 41)
- XPNPEP3 (X-prolyl aminopeptidase 3)
- ZCWPW1 (zinc finger CW-type and PWWP domain containing 1)
- SLC67A1-AS (SLC67A1 antisense RNA)
- KLF6 (KLF transcription factor 6)
- TLR2 (toll like receptor 2)
- TTC38 (tetratricopeptide repeat domain 38)
- HMOX1 (heme oxygenase 1)
- MMP13 (matrix metallopeptidase 13)
- RAD54B (RAD54 homolog B)
- NT5M (5',3'-nucleotidase, mitochondrial)
- KRT31 (keratin 31)
- HLA-DRB6 (major histocompatibility complex, class II, DR beta 6 (pseudogene))
- GEMIN8 (gem nuclear organelle associated protein 8)
- DCAF13 (DDB1 and CUL4 associated factor 13)
- NEDD9 (neural precursor cell expressed, developmentally down-regulated 9)
- CASP9 (caspase 9)
- NDUFB8 (NADH:ubiquinone oxidoreductase subunit B8)
- COA1 (cytochrome c oxidase assembly factor 1)
- MET (MET proto-oncogene, receptor tyrosine kinase)
- ERG28 (ergosterol biosynthesis 28 homolog)
- LZTS3 (leucine zipper tumor suppressor family member 3)
- FRMD4B (FERM domain containing 4B)
- GAD2 (glutamate decarboxylase 2)
- SPPL2B (signal peptide peptidase like 2B)
- ANKRD6 (ankyrin repeat domain 6)
- CAMSAP1 (calmodulin regulated spectrin associated protein 1)
- CACTIN (cactin, spliceosome C complex subunit)
- NSD3 (nuclear receptor binding SET domain protein 3)
- SUGP1 (SURP and G-patch domain containing 1)
- GOSR2 (golgi SNAP receptor complex member 2)
- MUC5AC (mucin 5AC, oligomeric mucus/gel-forming)
- TCL6 (T cell leukemia/lymphoma 6)
- RPS6KA2 (ribosomal protein S6 kinase A2)
- FBXW10B (F-box and WD repeat domain containing 10B)
- FLJ11292
- OASL (2'-5'-oligoadenylate synthetase like)
- ACSBG1 (acyl-CoA synthetase bubblegum family member 1)
- DNASE1L3 (deoxyribonuclease 1L3)
- MTF2 (metal response element binding transcription factor 2)
- H3C11 (H3 clustered histone 11)
- MMP3 (matrix metallopeptidase 3)
- LYZ (lysozyme)
- CALD1 (caldesmon 1)
- PLA2G3 (phospholipase A2 group III)
- SLC14A2 (solute carrier family 14 member 2)
- HPX (hemopexin)
- GPATCH2L (G-patch domain containing 2 like)
- ZFTRAF1 (zinc finger TRAF-type and ring finger containing 1)
- AKT2 (AKT serine/threonine kinase 2)
- IQSEC1 (IQ motif and Sec7 domain ArfGEF 1)
- INPP5J (inositol polyphosphate-5-phosphatase J)
- DGAT1 (diacylglycerol O-acyltransferase 1)
- ZNF446 (zinc finger protein 446)
- AFDN (afadin, adherens junction formation factor)
- TAC3 (tachykinin precursor 3)
- JRK (Jrk helix-turn-helix protein)
- INSIG1 (insulin induced gene 1)
- ABCB9 (ATP binding cassette subfamily B member 9)
- INHBA (inhibin subunit beta A)
- MBNL2 (muscleblind like splicing regulator 2)
- LSS (lanosterol synthase)
- RNASE2 (ribonuclease A family member 2)
- NAG18
- BMERB1 (bMERB domain containing 1)
- MVD (mevalonate diphosphate decarboxylase)
- CEP97 (centrosomal protein 97)
- ZBTB48 (zinc finger and BTB domain containing 48)
- TASL (TLR adaptor interacting with endolysosomal SLC15A4)
- LMBR1L (limb development membrane protein 1 like)
- GADD45GIP1 (GADD45G interacting protein 1)
- FBXL6 (F-box and leucine rich repeat protein 6)
- CFAP69 (cilia and flagella associated protein 69)
- EGR1 (early growth response 1)
- PIN4 (peptidylprolyl cis/trans isomerase, NIMA-interacting 4)
- ABHD6 (abhydrolase domain containing 6, acylglycerol lipase)
- CSF1 (colony stimulating factor 1)

Decreased expression (98):
- AFG3L2 (AFG3 like matrix AAA peptidase subunit 2)
- AHR (aryl hydrocarbon receptor)
- AIRIM (AFG2 interacting ribosome maturation factor)
- APIP (APAF1 interacting protein)
- ARHGEF5 (Rho guanine nucleotide exchange factor 5)
- ASH1L (ASH1 like histone lysine methyltransferase)
- ASTE1 (asteroid structure-specific endonuclease 1)
- AXIN1 (axin 1)
- BRIP1 (BRCA1 interacting DNA helicase 1)
- C9orf40 (chromosome 9 open reading frame 40)
- CAMTA1 (calmodulin binding transcription activator 1)
- CCDC85C (coiled-coil domain containing 85C)
- CCP110 (centriolar coiled-coil protein 110)
- CDKL3 (cyclin dependent kinase like 3)
- CHUK (component of inhibitor of nuclear factor kappa B kinase complex)
- CLPP (caseinolytic mitochondrial matrix peptidase proteolytic subunit)
- CORO2A (coronin 2A)
- CPSF7 (cleavage and polyadenylation specific factor 7)
- CTSC (cathepsin C)
- DNAJC11 (DnaJ heat shock protein family (Hsp40) member C11)
- DOLPP1 (dolichyldiphosphatase 1)
- EFHD2 (EF-hand domain family member D2)
- ENTPD5 (ectonucleoside triphosphate diphosphohydrolase 5)
- FANCL (FA complementation group L)
- FCHO1 (FCH and mu domain containing endocytic adaptor 1)
- FEM1C (fem-1 homolog C)
- FHIP2B (FHF complex subunit HOOK interacting protein 2B)
- GNL1 (G protein nucleolar 1)
- GPRASP3 (G protein-coupled receptor associated sorting protein family member 3)
- GRAMD4 (GRAM domain containing 4)
- GRB14 (growth factor receptor bound protein 14)
- GTF2I (general transcription factor IIi)
- HCFC2 (host cell factor C2)
- IMPACT (impact RWD domain protein)
- IPO13 (importin 13)
- JRKL (JRK like)
- JUNB (JunB proto-oncogene, AP-1 transcription factor subunit)
- KIF15 (kinesin family member 15)
- LAMB1 (laminin subunit beta 1)
- LGALS3BP (galectin 3 binding protein)
- LOXL1 (lysyl oxidase like 1)
- MCRS1 (microspherule protein 1)
- MINDY3 (MINDY lysine 48 deubiquitinase 3)
- MNS1 (meiosis specific nuclear structural 1)
- MOCS2 (molybdenum cofactor synthesis 2)
- MRPL19 (mitochondrial ribosomal protein L19)
- MTERF1 (mitochondrial transcription termination factor 1)
- NBAS (NBAS subunit of NRZ tethering complex)
- NCSTN (nicastrin)
- NRGN (neurogranin)
- NVL (nuclear VCP like)
- PCNX4 (pecanex 4)
- PDGFRL (platelet derived growth factor receptor like)
- PEX13 (peroxisomal biogenesis factor 13)
- PGM1 (phosphoglucomutase 1)
- PIGA (phosphatidylinositol glycan anchor biosynthesis class A)
- PLOD1 (procollagen-lysine,2-oxoglutarate 5-dioxygenase 1)
- POLR3G (RNA polymerase III subunit G)
- POTEKP (POTE ankyrin domain family member K, pseudogene)
- PP14571
- PRPF39 (pre-mRNA processing factor 39)
- PSME3IP1 (proteasome activator subunit 3 interacting protein 1)
- PYCR3 (pyrroline-5-carboxylate reductase 3)
- RABGGTA (Rab geranylgeranyltransferase subunit alpha)
- RANBP17 (RAN binding protein 17)
- RANGRF (RAN guanine nucleotide release factor)
- RASSF1 (Ras association domain family member 1)
- RBM41 (RNA binding motif protein 41)
- RCBTB1 (RCC1 and BTB domain containing protein 1)
- RIC8B (RIC8 guanine nucleotide exchange factor B)
- RINT1 (RAD50 interactor 1)
- RPRD2 (regulation of nuclear pre-mRNA domain containing 2)
- RPUSD2 (RNA pseudouridine synthase domain containing 2)
- SHPK (sedoheptulokinase)
- SLC22A5 (solute carrier family 22 member 5)
- SLC27A6 (solute carrier family 27 member 6)
- SMPDL3B (sphingomyelin phosphodiesterase acid like 3B)
- SP3 (Sp3 transcription factor)
- SPHK1 (sphingosine kinase 1)
- STAU2 (staufen double-stranded RNA binding protein 2)
- TCTA (T cell leukemia translocation altered)
- TIMM50 (translocase of inner mitochondrial membrane 50)
- TRAPPC11 (trafficking protein particle complex subunit 11)
- TRIM25 (tripartite motif containing 25)
- TTC17 (tetratricopeptide repeat domain 17)
- UBXN6 (UBX domain protein 6)
- URGCP (upregulator of cell proliferation)
- VEGFC (vascular endothelial growth factor C)
- VPS33A (VPS33A core subunit of CORVET and HOPS complexes)
- WDR4 (WDR4 tRNA N7-guanosine methyltransferase non-catalytic subunit)
- WLS (Wnt ligand secretion mediator)
- ZBTB3 (zinc finger and BTB domain containing 3)
- ZNF107 (zinc finger protein 107)
- ZNF143 (zinc finger protein 143)
- ZNF226 (zinc finger protein 226)
- ZNF468 (zinc finger protein 468)
- ZNF668 (zinc finger protein 668)
- ZNF767P (zinc finger family member 767, pseudogene)

Gene list: nicergoline-6251
